Organism: Homo sapiens
Source: Harmonizome dataset LINCS L1000 CMAP CRISPR Knockout Consensus Signatures
Set type: gene perturbation
Association: gene-gene associations by differential expression of gene A following perturbation of gene B
Measurement: gene expression by L1000 assay

Increased expression (249):
PCNA, CAMK2N1, IVNS1ABP, IFI27, BLTP2, APOD, IQGAP2, CP, FCGBP, IGFBP1, TBC1D31, F3, MAL, C3, ABCA8, SAMSN1, HMGB2, ADH1B, MUC16, ARID4A, IFITM3, PCOLCE2, SPARCL1, SPA17, CYP1A1,
PLCB1, RGS10, IFI44, GIMAP6, MEIS1, MGP, RNASET2, ALDH1A3, GAP43, SERPINA3, MAN1C1, TYMS, RARRES1, SLPI, MX1, NPTX2, IFI44L, LRRN3, AKAP12, SERPING1, IFIT1, DHTKD1, POLE2, IFITM1, CDO1,
EFHC1, COG7, MMD, FZD3, PROM1, TNC, EGR3, FABP7, PLP1, SEPTIN9, PTGER4, GAPDH, ZIC1, RAB33A, MAGEA3, TMEM231, FEZ1, F5, CDC20, NCKAP1L, CFI, LTF, C14orf132, MEN1, EPAS1,
GPR65, KLF9, ASS1, CCNB1IP1, APOC2, IFITM2, MAGEA12, GIMAP4, ACKR3, ICOS, KMO, NELL1, GABRP, MAOB, DNALI1, CTNNA2, DRC9, GPR171, CSRP3, NCALD, SERPINB1, DDX60, DMAC2L, TRAF4, S100A9,
GUCY1A1, ADH1C, CES1, RCAN2, GPM6B, FKBP5, PSRC1, CD40, LCN2, RNF144A, FGB, TOMM20, HERC6, GDI2, IGSF6, PIK3CD, VSIG4, PEG3, ATP1A1, RANBP9, DDX11, GREB1, WSB1, AQP3, HS2ST1,
SLC25A14, CANT1, GLUL, ARHGDIB, SLA, SERPINB6, GRB14, UGT2B28, ACD, CALML4, UGT2B4, F2R, SERPINA7, SASH3, LCP2, NDRG2, GFAP, ITM2A, MUC5B, MCOLN1, ITGB2, LAPTM4B, CCNA2, EFHD1, XAF1,
ACTA2, MYL12B, UBE2L6, C3AR1, IL17RB, OXA1L, DCUN1D4, CD14, ISG15, MUC5AC, TMEM185B, IFI6, CLEC3B, ATXN1, ISYNA1, ALDH3A2, CFH, ADORA2B, ITIH2, SUMO3, MTA1, ARHGEF3, ARHGAP15, INAVA, APOBEC3G,
G6PC1, ANG, CRISP3, SLC1A1, DDIT4, ST8SIA1, UFC1, MGAT4A, PCYOX1L, UNC119B, GPR18, PTN, TCN1, MKKS, S100B, SNX10, MAVS, RPGR, C1orf115, HCLS1, MDK, OAS2, ATP6V0E2, ARRB2, RPS26,
ATP8B4, LEPR, PACRG, PLEKHB1, MX2, KYNU, TMX4, VIM, ZNF331, SNRPB, GALC, BZW2, CXCL6, CYP26B1, HAUS4, CPVL, GPR37, PPP3CB, RASSF2, MPHOSPH6, EGR1, MSX1, KRT19, SCGB2A1, TUBA1A,
B3GALNT1, CNR1, SMARCE1, CD48, CYP1B1, ANGPT1, COL21A1, P4HA1, EHF, MYCN, DCPS, SUN1, RAD23B, RBM3, ARPC3, CRYL1, IL1A, GALNT2, CYTIP, ADAR, RESF1, PTHLH, ATRN, CXCL14

Decreased expression (249):
QPCT DNAJA3 GSTP1 MAP7 DIPK1A SPINK1 CGA CEMIP EIF5A MLLT11 ALCAM TCEAL9 PTPRD HSPB8 HLA-DQA1 DNAJB6 MED13 CHI3L1 KANK1 MGLL MMP1 P3H2 MTCL1 SPOCK1 KRT18
SPP1 PRSS8 FBN2 NFE2L2 COL16A1 NAV2 ADCY9 GJA1 CADM1 PPP1R3C G3BP1 AXIN1 DOCK9 SEMA3C BASP1 EHD2 CTSE SLC7A11 SC5D BEX3 GPNMB ABCC5 CDKN1A WDTC1 RABAC1
GABRE SCD IFRD2 MGRN1 DPYSL3 POU2AF1 TTC39A BTF3P11 RGS5 LDOC1 DRAM1 SGK1 SUCLA2 SPRED2 TPSAB1 CD79A NKX2-1 PLAU RELB STUB1 GRN SEPTIN10 AZGP1 SKIC8 DHCR7
H2BC5 ACAA1 ATG2A BEX1 GOLGA4 COL5A2 CDC34 KCNK1 MYLIP SMAD7 TXNDC9 LRP8 ANOS1 NT5DC2 GPRC5A STX4 BICC1 AKR1C3 ZMYM2 TBC1D9 CDKN2A STIP1 CAPG C3orf52 BDNF
CCP110 SCRIB FGFR1 BMP2 GNA11 SLC7A8 KCNJ16 SPINK5 PLS3 LSS TSC22D2 CRYAB UNKL MZB1 CHIC2 CYP4B1 GLS DTX4 SLC34A2 PCP4 SFTPA2 TBX3 G0S2 ITPR3 MID1
TPD52 TFAP2C SPINT1 CLIC3 TNK2 PLEKHA5 AKAP8L SEL1L3 DACH1 SFTPB RRAGC CTBP2 RAB21 STC2 KLF5 CTSV CD9 MME RHBDF1 TNS3 MALL TM9SF3 XYLT1 BAX RTN2
PLXNC1 MICALL1 SLC52A2 POSTN SYNJ2 POLR3K RAB32 IRX5 CTIF ABHD4 SFTPD MRPS34 VEGFC MTF2 MN1 ACAT2 RAB5B PALM IL7R TLE2 RAB3B SLC30A1 RASA4 EHD3 CALCA
LRP4 USH1C PCBP4 SERPINE2 TENT5A COL5A1 PMP22 PLXND1 NTRK2 WDR45 SMPD1 GAS6 ANTKMT SFTPC FAM50A SERPINI1 GPX1 GBE1 VIPR1 SOWAHC PRKAR2A BTG1 PDZK1IP1 HERPUD1 SNRNP70
PSMD2 DUSP7 ID4 FLNA TUFT1 SYNC TLE4 ARMCX3 ESRP1 TYMP OXTR NDUFS7 NME4 HMOX1 CDSN KRT20 COXFA4L2 BIN1 TRIB3 TBL1XR1 PSMD10 RAPSN TG MAP7D1 MYDGF
BAD NUAK1 HSPB1 SLC26A3 CA2 GGTLC1 COL11A1 NR1D2 KRT16 AZU1 PDZD8 ELN LYPD1 ANXA2 CXCL8 PBX3 FARP1 IVL SFN EPB41L4B REEP1 FZD6 MPG NGF

Set: FCER2
Fc fragment of IgE, low affinity II, receptor for (CD23). The protein encoded by this gene is a B-cell specific antigen, and a low-affinity receptor for IgE. It has essential roles in B cell growth and differentiation, and the regulation of IgE production. This protein also exists as a soluble secreted form, then functioning as a potent mitogenic growth factor. Alternatively spliced transcript variants encoding different isoforms have been described for this gene.[provided by RefSeq, Jul 2011] (NCBI Entrez Gene Database, 2208)
Link: https://ncbi.nlm.nih.gov/gene/2208
